Gene set: CPC004 MCF7 6H-mephentermine sulfate-10.0
Species: Homo sapiens
Database: Enrichr library LINCS L1000 Chem Pert
Set type: genes differentially expressed after treatment with a drug or compound
Resource: https://clue.io/

Up-regulated or higher (25):
AKIRIN2-AS1, PIGF, CHP2, ARL6IP4, ASMTL, KHDRBS3, ZWINT, ZXDB, CDC42EP4, ABCC5, AKR1A1, TDRD3, PSMD10, STK38, ALG12, MAPKBP1, PSMA7, COL4A3, ESR1, BRD3OS, KAT7, PRY, MARS1, COMMD8, AQP7

Down-regulated or lower (25):
GRM5 EIF3H ALOX5AP BMP3 CENPS SMYD3 ADRB3 PTK2B UFM1 TOR1A CCDC106 CREB3L1 ACTG1 ITGA2B DOCK6 CNNM3 CEP83 BCLAF1 ZNF787 PLXND1 ST3GAL5 DRD1 CASP1 DHRS2 ATG9A
